Set: benzylpenicillin-6155
Species: Homo sapiens
Database: Harmonizome dataset CMAP Signatures of Differentially Expressed Genes for Small Molecules
Set type: small molecule perturbation
Association: gene-small molecule associations by differential expression of gene following small molecule perturbation
Measurement: gene expression by microarray

Increased expression (98):
GSTT4, SOCS7, AQP3, CR1, FRMPD1, TCF20, MAP2K7, FN1, DCAKD, SLC28A1, MPP2, CDKN1C, FBN2, FERMT2, TYR, TUBG2, BBS9, AVIL, ERICH1, LOC646934, GPC1, HOXB9, TAF7L, SAA4, KIR2DS1,
GPER1, NUDCD3, PTGIR, SYNJ2, CDK10, TBX5, ACSS3, POLDIP3, TBC1D19, MACROH2A2, ADH1C, DCHS1, CXXC4, ADPRH, FOXP3, CDKN2A, SSTR4, PRELP, INHBA, SPAM1, AIF1, LIMK1, CD6, TTC22, THRB,
DNAJA4, NOX1, RARA, OLFML2B, MYL11, TDRD1, TRIL, CNKSR1, ZNF286A, PREX2, KLHL23, YLPM1, SLCO2A1, CD80, LRRC37BP1, FGF17, LRP1, REEP2, SPOCK2, RGS12, SPSB1, SOX4, HOXB6, SLC1A7, BRF1,
TLN2, NUDT18, CCR4, GULP1, SIM2, YBX2, TG, PTGDS, COL6A3, VWA1, AMELX, CYP4F11, EDIL3, KIR2DL5A, ADTRP, HCN4, ZBTB17, PLD2, RASAL2, RAB6A, APOE, CLCA2, FOLH1

Decreased expression (99):
ABHD18, ACTR8, AGPAT3, ANKHD1, AOPEP, ATAD2B, ATP8B2, BMI1, CAPN1, CEP55, CHM, CIT, COA7, CYP2R1, DDX31, FADS2, FAM50B, FJX1, FLCN, GMCL1, GPALPP1, GUF1, GUSBP3, HCAR3, HIF1A,
HP, HPF1, INF2, IPO8, KAT2A, KIF14, KIF1B, KMT5A, LEMD3, LPAR6, LRCH1, LRRC37A3, LRRK1, MACF1, MANEA, MANSC1, MAP2K1, MAPKBP1, MBTD1, MICOS10P1, MON1B, MTMR6, MYO5C, NDUFAF7, NEMF,
NHEJ1, NKG7, NMRK1, NPIPB3, NT5E, NT5M, NUP153, OR7E47P, ORC2, PARG, PCDHGB5, PDSS2, PLA2G12A, POLM, POR, PSKH1, PYGB, QTRT1, RARS1, RPL13P5, RUSC2, SIGIRR, SIL1, SLC25A24, SMG1,
SOAT1, SPR, SUZ12P1, SYNC, TARS2, TCEA2, TEC, TEP1, TMEM53, TRAIP, TRMT2B, TUBGCP5, USP6, VILL, VPS33A, WASF1, XPA, XRCC3, ZDHHC13, ZNF197, ZNF267, ZNF468, ZNF551, ZNF562
